Organism: Homo sapiens
Source: Harmonizome dataset NIBR DRUG-seq U2OS MoA Box Gene Expression Profiles
Set type: drug perturbation
Association: gene-drug perturbation associations by differential expression of gene following drug perturbation
Measurement: gene expression by RNA-seq

Increased expression (9):
- APRT (adenine phosphoribosyltransferase)
- RPS3 (ribosomal protein S3)
- IGFL1 (IGF like family member 1)
- EWSR1 (EWS RNA binding protein 1)
- RPS4X (ribosomal protein S4 X-linked)
- IRGM (immunity related GTPase M)
- POPDC2 (popeye domain cAMP effector 2)
- CT45A8 (cancer/testis antigen family 45 member A8)
- ESAM (endothelial cell adhesion molecule)

Gene list: BB-80-NH42_0.01uM
Dose=0.01uM, Jtv-519 free base, RyR2/FKBP12.6 Complex Antagonists;Calcium Channel Blockers targeting RYR2 (Novartis, 1715)
Link: https://pubchem.ncbi.nlm.nih.gov/compound/1715
